7d CPP
Rattus norvegicus, Enrichr library TG GATES 2020

Set type: genes differentially expressed in rat or human cells and tissues after a compound
Resource: https://toxico.nibiohn.go.jp/english/

Genes (178):
Cd74, Zfp84, Espl1, Cd5l, Aldh1a7, Igg-2a, Cdkn2aip, Pdia5, Nsun4, Mki67, Ttc28, Ugt2b34l1, Plin2, Csgalnact1, RT1-Ba, RT1-Da, Atg10, Igfbp3, Glyatl2, Aldh1a1, Ephx1, Idi1, Camk2d, Il7r, Enpp4,
Ltc4s, RT1-Db1, Siglecf, Psmb9, Mest, Cdk14, Plvap, Apol7a, Cyp4a8, Dhdds, Fyb1, Cyfip2, Pla2g4a, Mrpl50, Marcks, Akr7a3, Scrn1, Atp8b4, Asrgl1, Extl1, Hnrnpa1, Rcn1, Coq5, Evl, Irf9,
Krt10, Cimap1b, Il1b, Cd300a, Anxa3, Znrf3, Clec4a3, Jchain, Nat8f5, Fcgr3a, BCL2A1A, Slfn3, Rapgef4, Plscr1, Cmpk2, Rufy3, Ddx60, Vps37b, Smc4, Dixdc1, Ly86, Trib3, Ptprc, Ptprf, Csrp1,
Eif2b3, Cyp2j4, Casp1, Gngt2, Gsta3, Dram1, Chd1l, Wtap, Inhba, Aox1, LOC501038, Fgl2, Abcc3, Uba7, Tcf19, Coro1a, Prkcb, Lgals3bp, Glipr1, Plbd1, Pla2g12a, Mx2, Klhl25, Fyn, Klrg1,
Usp18, Csad, Flii, Ccl6, Fabp5, Ly6e, Napsa, IFI211, Tln2, Tceal1, Cyp17a1, Evi2b, Popdc2, Fabp2, Adora2b, Vnn1, Mlc1, Acsl5, Irak1bp1, Tstd3, Plxna2, Isg15, Hck, Slpi, Tnfrsf9,
Tmem144, Slfn2, Akr1c1, Adgre1, Ms4a6a, Slc15a3, Trim36, Ptprm, Slco1a4, Aldh1l2, LOC100911030, Ifit3, Scn1b, Gbp2, Nufip1, Plaat3, Mx1, Lox, Olr59, Clec9a, Csf1r, Ccl5, Capg, Aif1, Irf7,
Cd53, RT1-S3, Clec2d2l2, Cln3, Ptgs1, Cryl1, Gstm4, Dynlt3, Itgal, GM14744, Actn1, Snx8, Slc8a1, Inhbe, Cd68, Gimap4, Lgsn, Reep6, Cyp3a23-3a1, Rt1-ec2, Rac2, Rcn2, Nap1l3, Ca3, Lum,
Ugt2b1, Pip4k2a, Igfbp1
